Set: transfection with siRNA targeting metastasis suppressor PEBP1 GSE53668 mcf7:264
Species: Homo sapiens
Database: Enrichr library MCF7 Perturbations from GEO
Study: GSE53668
Set type: genes differentially expressed in MCF7 cells after a perturbation
Resource: http://www.ncbi.nlm.nih.gov/geo/

Up-regulated or higher (470):
SLC19A2, NEDD8, TOP1, SSR4, SELENOF, ATP6V0B, AMIGO2, HIF1A, PPIC, BOD1, POLR2J, EID1, TCEAL4, SNRPA1, RBX1, COX5B, ARL6IP5, TMED10, PIGP, GREB1, HDAC1, RAB6C, NAA50, NDUFA1, DDB1,
NIPSNAP2, DEK, ABRACL, NDUFB2, PTTG1IP, SLC35A1, ID3, MRPL49, WDR82, MZT2A, GNB2, LTAP1, CBX4, SPAG7, RNF11, NDUFS3, ENOPH1, BZW1, AMZ2, AGR3, ALDH9A1, TMX1, LAPTM4B, PPA1, WWP1,
EEIG2, ORC6, RASEF, UBA2, PCMT1, PPP1CA, PSMC6, ASS1, SUMO1, TSPYL4, H1-2, ATP5PF, RRAGA, BCAP31, ATRAID, AK3, WDR83OS, NDUFA8, ERH, EIF3I, EFR3A, ODC1, SNHG8, KIAA1191, ADIPOR2,
IRF2BPL, RAB31, MZT2B, ENO1, GSKIP, SEC23B, ADIPOR1, MRPL53, ELF1, ME1, PSMD10, DNAJC15, TMEM14C, SEMA4C, TUBD1, UBR7, UBE2E3, GCSHP5, PRDX5, H2BC21, SDHC, SULF2, H2BC5, PRSS23, SUMO2,
NDUFC2, RPA3, RAB25, HIGD1A, HNRNPC, SUCO, YME1L1, LAPTM4A, TMEM64, CDC26, TMEM205, ZNF217, RHPN2, CBX3, TPD52L1, BCAS3, NHERF1, CAPZA1, DCPH1, PAPSS2, ATP5F1B, TRMT112, NDUFC1, NMD3, DDIT4,
SRP14, RNASEK, ARLN, PIAS3, ATP5MJ, OAZ1, EVL, PERP, RPL36AL, TPBG, LOC100129361, PLEKHF2, ACSL3, H2BC6, LYRM1, UGDH, ACTL6A, MLPH, TMEM9, TATDN1, GTPBP4, XBP1, ARMCX3, CHMP5, HSPH1,
SMG1P5, KPNA2, MMADHC, H2BC7, SCOC, NR2F2, MDH2, SPPL2A, NQO1, NAA38, ADNP, LYPLA1, PFDN4, ATP5ME, GABARAP, H2AC19, H2BC12, CAPNS1, CKS1B, CD24, ERP29, MAD2L1, SERINC5, RBBP7, RNPEP,
SLC39A6, RAB10, COPS5, SRP19, B3GALNT1, PUDP, DYNLT3, SOD1, UNC50, H3C10, ARF4, ZBTB41, TSTD1, MRPL36, SYPL1, C6orf141, GET1, MAL2, LAMTOR5, CAPZA2, LPCAT1, NEK7, TSPYL1, CEBPB, MRPS21,
TM9SF2, C12orf75, MRPS28, PPP3CA, CLDN7, LMNB1, MRPL9, ZNG1A, SLC12A2, ZDHHC20, GMFB, RNPS1, SUPT4H1, ARMCX6, DNAJA1, TMEM258, APPBP2, MAGED1, RHOC, NT5C2, SCP2, THOC7, GABARAPL2, TOMM7, LOC100507025,
PTRHD1, NCOA3, ORMDL2, CLIC3, CHMP2B, AKR1C2, REEP5, RAB5IF, FTL, PDIA6, MRPL10, CUTA, ARPP19, TSG101, KRT10, TAGLN2, COX8A, CLIC1, NDUFB5, MORF4, GTF2IP1, MTCH1, CHCHD1, NRIP1, TMED2,
ENSA, NACA4P, H2BC9, DLD, OST4, XPOT, ATP6AP1, PSMB5, PHB2, WASHC5, SELENOS, MAP1LC3B, TAF7, SPTSSA, EIF2A, DSP, STUB1, OTUD6B, TST, FUCA2, CREG1, RPN2, DNAJB11, CMC1, MREG,
ETFA, MORF4L1, CSRP1, KPNB1, SPOPL, THOC3, TMA7, PTP4A1, SLC25A6, PAPSS1, SNX3, PNRC1, GHITM, NDUFA13, HIGD2A, OSTC, NECAB1, ATF4, SPCS1, SUCLA2, ALG8, SFXN2, EPCAM, TMEM135, SERPINA3,
ARMCX1, GPX4, HSPE1, CLDN3, LMBR1, HSD17B10, PDHB, EIF1AX, UQCR10, H2BC12L, SDCBP, PARD6B, ATP6V1F, STAG2, TBCA, SPINT2, WSB2, IFITM3, FBP1, ATP5F1E, TBC1D9, UBE2A, DHX40, SH3BGRL, SNRPB2,
BNIP3L, KGD4, EEF1A2, CIAO2A, GDE1, DYNLT1, KIF5B, COMMD6, CETN3, TMEM167A, DPM1, CNIH1, DDOST, AP1S1, MRPL33, ARPC1B, USP32P2, H2BC8, GSTM3, ID2, SCRN1, HSPA1B, ATOX1, AHSA1, CYC1,
PGAM1, PFN1, UQCR11, KTN1, ISCU, EMC4, NDUFA3, C12orf57, BAG3, RAP2C, SEPHS2, COX7A2L, UQCRC2, GATD3, RPS6KB1, CDKN1B, PFDN5, ISOC1, HIKESHI, SEMA3C, TMEM150C, CDIPT, IFITM2, RCN2, KDELR2,
C1QBP, ARPC3, UBE2V1, SMIM26, H2AC6, MICU2, SMS, JTB, NORAD, FIS1, TMBIM6, TMEM14A, TOP2B, CD63, LGALS1, ITM2B, MRPL50, TPD52, LOC728825, DYNLL1, INSIG1, TCEAL1, TDP2, ELOC, RDX,
SEC61G, SLC6A14, SERINC1, NPTN, CHMP2A, USP32, TNFRSF12A, NRAS, SF3B1, NTAN1, PRDX6, SRSF11, PCBP1, PSMB3, NDUFB11, DPH3, SYBU, TOB1, HSPA1A, ATP6AP2, CCT3, POLR2K, BEX3, GNG10, SETP4,
CERS2, PKIB, PHLDA2, GLO1, PPP1CC, MTPN, FMR1, RNF114, NDUFB1, SLC38A2, NBPF11, DSTN, TVP23B, CTSL, NDUFV2, CD81, RAD21, MIF, CSNK2B, SRSF9, TIMCC, PPIB, SARNP, SNX6, NARS1,
VAMP8, NDUFB4, DAP3, MT-CO3, PPP1CB, DBF4, SSR2, MAPK6, UBP1, SMIM14, BRK1, AP3S1, CCNI, PAIP2, ID1, EBAG9, MYO6, TGFBI, ZFYVE21, SLC25A43

Down-regulated or lower (130):
- RPL21 (ribosomal protein L21)
- RPS12 (ribosomal protein S12)
- RPL27A (ribosomal protein L27a)
- RPSA (ribosomal protein SA)
- H4C3 (H4 clustered histone 3)
- RPS3A (ribosomal protein S3A)
- NPM1 (nucleophosmin 1)
- HNRNPA1P10 (heterogeneous nuclear ribonucleoprotein A1 pseudogene 10)
- RPS5 (ribosomal protein S5)
- EEF1A1 (eukaryotic translation elongation factor 1 alpha 1)
- RPL36A (ribosomal protein L36a)
- DCAF6 (DDB1 and CUL4 associated factor 6)
- RPL14 (ribosomal protein L14)
- RPS19 (ribosomal protein S19)
- RPL11 (ribosomal protein L11)
- GLA (galactosidase alpha)
- RPL8 (ribosomal protein L8)
- RPL7A (ribosomal protein L7a)
- RPL37A (ribosomal protein L37a)
- TFF1 (trefoil factor 1)
- PPIA (peptidylprolyl isomerase A)
- MIR21 (microRNA 21)
- RPL13 (ribosomal protein L13)
- UBC (ubiquitin C)
- RPS23 (ribosomal protein S23)
- HMGN2 (high mobility group nucleosomal binding domain 2)
- GGCT (gamma-glutamylcyclotransferase)
- EEF1G (eukaryotic translation elongation factor 1 gamma)
- RPS4X (ribosomal protein S4 X-linked)
- SRP9 (signal recognition particle 9)
- CAV1 (caveolin 1)
- MT-CO1 (mitochondrially encoded cytochrome c oxidase I)
- FAU (FAU ubiquitin like and ribosomal protein S30 fusion)
- CA2 (carbonic anhydrase 2)
- EIF4A1 (eukaryotic translation initiation factor 4A1)
- RPL13A (ribosomal protein L13a)
- RPL39 (ribosomal protein L39)
- SLC25A5 (solute carrier family 25 member 5)
- CFL1 (cofilin 1)
- HMGN1 (high mobility group nucleosome binding domain 1)
- TUBA1C (tubulin alpha 1c)
- COX6C (cytochrome c oxidase subunit 6C)
- RPL24 (ribosomal protein L24)
- PABPC1 (poly(A) binding protein cytoplasmic 1)
- KRT8 (keratin 8)
- RPLP0P6 (ribosomal protein lateral stalk subunit P0 pseudogene 6)
- RPL9 (ribosomal protein L9)
- LXN (latexin)
- TSPAN13 (tetraspanin 13)
- RPS29 (ribosomal protein S29)
- RPL27 (ribosomal protein L27)
- RPL30 (ribosomal protein L30)
- RASGRP1 (RAS guanyl releasing protein 1)
- RPL10A (ribosomal protein L10a)
- RPS6 (ribosomal protein S6)
- EEF1A1P9 (eukaryotic translation elongation factor 1 alpha 1 pseudogene 9)
- SET (SET nuclear proto-oncogene)
- TMSB4X (thymosin beta 4 X-linked)
- RPS2 (ribosomal protein S2)
- HSP90AA1 (heat shock protein 90 alpha family class A member 1)
- RACK1 (receptor for activated C kinase 1)
- RPL12 (ribosomal protein L12)
- ANP32B (acidic nuclear phosphoprotein 32 family member B)
- RPS24 (ribosomal protein S24)
- ACTB (actin beta)
- H3P6 (H3 histone pseudogene 6)
- TMSB10 (thymosin beta 10)
- RPS14 (ribosomal protein S14)
- NDUFAB1 (NADH:ubiquinone oxidoreductase subunit AB1)
- PTMAP5 (prothymosin alpha pseudogene 5)
- NACA (nascent polypeptide associated complex subunit alpha)
- MT-ND3 (mitochondrially encoded NADH dehydrogenase 3)
- RPS18 (ribosomal protein S18)
- MT-ATP6 (mitochondrially encoded ATP synthase 6)
- S100P (S100 calcium binding protein P)
- HUWE1 (HECT, UBA and WWE domain containing E3 ubiquitin protein ligase 1)
- MT-ND2 (mitochondrially encoded NADH dehydrogenase 2)
- RPL32 (ribosomal protein L32)
- SNRPD2 (small nuclear ribonucleoprotein D2 polypeptide)
- HSPB1 (heat shock protein family B (small) member 1)
- RPS13 (ribosomal protein S13)
- RPLP0 (ribosomal protein lateral stalk subunit P0)
- TPT1 (tumor protein, translationally-controlled 1)
- RPL34 (ribosomal protein L34)
- RPS15A (ribosomal protein S15a)
- TUBA1B (tubulin alpha 1b)
- UBA52 (ubiquitin A-52 residue ribosomal protein fusion product 1)
- H2AZ1 (H2A.Z variant histone 1)
- HMGB1 (high mobility group box 1)
- RPS15 (ribosomal protein S15)
- RPS11 (ribosomal protein S11)
- ACTG1 (actin gamma 1)
- LGALS3 (galectin 3)
- PABPC3 (poly(A) binding protein cytoplasmic 3)
- RPLP1 (ribosomal protein lateral stalk subunit P1)
- NME1-NME2 (NME1-NME2 readthrough)
- RPL3 (ribosomal protein L3)
- RPL6 (ribosomal protein L6)
- PTMA (prothymosin alpha)
- RPS20 (ribosomal protein S20)
- KRT19 (keratin 19)
- HSPD1 (heat shock protein family D (Hsp60) member 1)
- PSMD6 (proteasome 26S subunit, non-ATPase 6)
- RPL35 (ribosomal protein L35)
- MT-CO2 (mitochondrially encoded cytochrome c oxidase II)
- RPL41 (ribosomal protein L41)
- KRT18 (keratin 18)
- RPS7 (ribosomal protein S7)
- RPL13AP6 (ribosomal protein L13a pseudogene 6)
- PTDSS1 (phosphatidylserine synthase 1)
- H3-3B (H3.3 histone B)
- MIR1244-3 (microRNA 1244-3)
- RPL23A (ribosomal protein L23a)
- RRM2 (ribonucleotide reductase regulatory subunit M2)
- TUBB (tubulin beta class I)
- GAPDH (glyceraldehyde-3-phosphate dehydrogenase)
- PCLAF (PCNA clamp associated factor)
- RPS25 (ribosomal protein S25)
- RPS16 (ribosomal protein S16)
- RPS21 (ribosomal protein S21)
- HNRNPAB (heterogeneous nuclear ribonucleoprotein A/B)
- MT-ND4 (mitochondrially encoded NADH dehydrogenase 4)
- RPS27 (ribosomal protein S27)
- RPS3 (ribosomal protein S3)
- HNRNPA1 (heterogeneous nuclear ribonucleoprotein A1)
- MYL6 (myosin light chain 6)
- PEBP1 (phosphatidylethanolamine binding protein 1)
- RPS17 (ribosomal protein S17)
- RPS26 (ribosomal protein S26)
- CDK1 (cyclin dependent kinase 1)
